Organism: Homo sapiens
Source: Harmonizome dataset Carcinogenome Chemical Perturbation Carcinogenicity Signatures
Set type: small molecule perturbation
Association: gene-small molecule perturbation associations by differential expression of gene following small molecule perturbation
Measurement: gene expression by L1000 assay

Increased expression (5):
LRPAP1, LAGE3, ST3GAL5, MAP7, PLEKHJ1

Decreased expression (4):
- SLC35F2 (solute carrier family 35 member F2)
- MAPKAPK5 (MAPK activated protein kinase 5)
- RPS4Y1 (ribosomal protein S4 Y-linked 1)
- SMARCD2 (SWI/SNF related BAF chromatin remodeling complex subunit D2)

Set: CRCGN015_HEPG2_48H:O15
catechol 10.99 um perturbation at 48 h in HEPG2 (Carcinogenome)
